Gene list: T3
Species: Homo sapiens
Database: Harmonizome dataset DeepCoverMOA Drug Mechanisms of Action
Link: https://pubchem.ncbi.nlm.nih.gov/compound/5920
Set type: drug perturbation
Association: gene-small molecule associations by differential expression of gene following small molecule perturbation
Measurement: protein expression by mass spectrometry

High expression (100):
HBA1, SLC39A11, GRHL1, MYZAP, TOR1AIP2, GATA2, H2AC21, PIP5K1C, GEMIN2, JPT1, SIRT3, TACSTD2, MCFD2, SSNA1, ELAPOR2, RPE, CILP2, TOB1, CCND3, AMACR, PRKD3, TFR2, PSMC1, NAT14, RPGR,
ZNF430, PRSS8, WDR47, AUNIP, ATP13A3, PFKFB1, ZNF444, SLC41A2, ZNF226, MARK4, NUDT14, COA4, GATA6, NACC2, ARSB, CELSR3, AAMDC, TMEM51, ZC3H14, REEP1, WDFY2, LRRC20, COMMD3, MUC16, CMC4,
ZNF711, SEMA4F, MSMO1, USP53, ZNF761, MARVELD3, CELSR1, RASGRP2, DOHH, BBS10, PYGM, VAMP4, APOE, MAGEE1, SLC29A2, PFDN1, KLF13, RAB30, KLK6, SLC25A30, COMMD8, DYNLRB1, ZNF22, LMF1, TFPI,
COX5A, KLHL5, STAB1, TCOF1, ZNF354A, LIPA, SARAF, CNTNAP1, MRPS11, PROSER1, TBP, GAS2L3, PPCDC, SPPL3, DNAL4, PSMD4, FURIN, SHC4, LYST, GAREM1, ZBED6, SVIP, CHST12, ADIRF, ACTN3

Low expression (100):
CKM, KMT2B, PTPRB, PLEKHH2, ZNF175, SET, NRP1, RPL26, SEPTIN4, TEN1, NR1D2, CFD, SUMO2, CLTA, MYH13, TNNI3, LMCD1, SLC16A3, MNT, TTLL4, JUND, ZNF823, DYNC2LI1, CEP104, DNPH1,
ANKRD46, YBX3, RIBC2, LCP1, TMEM14C, FZD7, IER5, SGMS1, PIP, IGFN1, N4BP3, FABP6, VMP1, ZNF766, FAM133A, MSX1, ALG10B, GPANK1, ZFAT, LIPT1, PPP1R11, KCTD5, AFG1L, MTIF3, VIM,
SARDH, FLYWCH1, FANCM, NDFIP2, RASSF1, ELOVL6, PPP3CB, TMEM208, FLNA, ANK2, PLEKHJ1, HAL, PTPRU, DALRD3, RPL31, SMTN, ALG3, IGFBP6, MEST, FRMPD3, RAP1B, ZNF511, TSPAN9, P4HA1, GPATCH3,
ABHD13, MGLL, DCAF12, MAP3K21, TAF4B, GTF3C6, GGT2P, HDIP1, PTBP1, HYCC1, ANGPTL4, TTC14, LRRC46, PCTP, LYSMD1, PIK3CD, CDIN1, SERAC1, UBC, ZNF296, CASP9, GAPDH, EPB41L1, SGTB, SLC15A4
